K562 INIPARIB 10UM 24H
Homo sapiens, Enrichr library Sciplex Drug Perturbation Signatures 2025

Set type: genes differentially expressed after treatment with a drug or compound
Resource: https://jaspar.elixir.no/

Up-regulated or higher (500):
AARS1 ABCB10 ABL1 ACACA ACADVL ADAM10 AFF4 AFG3L2 AGPAT3 AK2 AKAP12 AKR1A1 AKR1C1 AKR1C2 ANK3 ANKRD13A ANKRD17 ANO6 ANP32B ANTXR2 ANXA11 AP1G1 AQR ARHGAP18 ARHGAP21
ARID3A ARID4B ASAP1 ASPH ASXL2 ATAD2 ATM ATP2A2 ATP2C1 ATXN2 ATXN7L1 AVL9 BAZ2A BCAT1 BCL2L12 BCL6 BCL7A BICD1 BLVRB BMP2K BOD1L1 BRD4 BRINP3 BRIP1 BRWD1
BTAF1 BTBD9 C2CD2 C2CD3 CA8 CADM2 CANX CAPRIN1 CAVIN1 CBFA2T2 CCDC12 CCDC91 CCM2 CCNF CCNY CDC42BPA CDC42SE1 CDC42SE2 CDK13 CDK6 CEP135 CHD1 CHKA CIZ1 CKAP2L
CLEC16A CLSTN1 CLTCL1 CMC4 CMTM4 CNOT2 CNOT4 CNST COP1 COPA COPB1 COPS4 CPED1 CREB3L1 CRK CSNK2A2 CST3 CSTPP1 CTCFL CTSD CUL4A CYTH3 DARS1 DAZAP2 DCAF16
DCP2 DDIT4 DDOST DDX1 DEAF1 DESI2 DHDDS DHX34 DIAPH1 DIAPH3 DLGAP4 DMXL2 DNAH14 DNAJC5 DNPEP DYNC1H1 DYNC1LI1 EEA1 EIF3H ELAVL1 EMSY ENOSF1 EP300 EPB41 EPS15
ERBIN ERI3 ESRRB EXOC4 EXOC6 EXOSC6 EYA3 EZH2 FAM13A FAM13B FAM171A1 FAM222B FARSA FAU FBXL13 FBXO42 FLNC FLOT2 FLYWCH1 FNBP4 FOXK2 FRMD3 FTH1 FTL FTO
FYB1 G2E3 GAPDH GARRE1 GART GBE1 GDNF GFOD1 GFPT1 GIGYF2 GKAP1 GLO1 GLYAT GNPDA1 GOLGB1 GORASP2 GPATCH8 GRB10 GSR GTF2B GTF2IRD1 HADHA HBG1 HBG2 HCFC1
HDHD3 HEATR1 HIBADH HIPK2 HIPK3 HLA-E HLTF HMGN1 HNRNPA1 HNRNPF HOMER1 HOMER2 HUWE1 IFI6 IGF2BP1 IGF2BP3 IGF2R INTS2 IPO9 ITGAV ITGB1 ITSN1 KANSL1 KCNAB2 KDM5B
KDM6A KHDRBS1 KIAA0319 KIAA1958 KIF13B KIF2A KIF5B KMT2E KPNA6 LARS1 LASP1 LATS1 LETMD1 LIMD1 LIMS1 LMAN1 LNX1 LOC112694756 LPIN1 LRP8 LRRC47 LRRC61 LSG1 MAGOHB MAP2K5
MAP3K5 MAP7D2 MARK2 MBNL1 MCAM MECR MED14 MED15 METTL21A MFSD12 MGST3 MINK1 MMP12 MRPL13 MRPS18B MRPS25 MSH2 MTA3 MTDH MTERF1 MTG2 MTHFR MTRFR MYLIP MYO19
MYO3B MYO9B N4BP1 N4BP2L2 NAE1 NBAS NBEAL1 NCAM2 NEDD4 NFAT5 NFATC3 NQO1 NR1D2 NRBF2 NSMCE2 NSRP1 NT5C2 NUCB2 NUCKS1 NUP188 NUP58 NVL P4HA1 PA2G4 PABPC1
PACSIN2 PALS2 PAPSS1 PARD3B PARP4 PAXIP1 PCDHB16 PDCD6IP PDIA6 PECAM1 PEX14 PGK1 PHF20L1 PHGDH PHYKPL PICALM PIGL PIK3CB PIKFYVE PIP5K1C PIR PKIB PKN1 PLCL1 PLEC
PLEKHA2 PLIN3 PMEPA1 POFUT3 POGLUT3 POLR2A POLR3E POTEF PPM1B PPP1R12A PPP1R12B PPP2R2A PPP4R2 PRKCB PSMB1 PSMB4 PSMB5 PTBP1 PTPN7 PTPRB PTPRC QSER1 RAB10 RAB11FIP3 RAB1A
RAB27A RAB2A RAB31 RAB3GAP1 RAB3GAP2 RAB6A RAD9A RAI14 RALY RAPGEF2 RCOR1 RDH11 RERE RERG RHPN2 RNF111 RNF13 RNF138 RNF157 RNF213 RNPEP RPL11 RPL18 RPL32 RPLP0
RPLP1 RPRD1A RPS10 RPS6KC1 RPTOR RRM1 RSL1D1 RSPH3 RSRP1 RUNX1 RXRA RYBP SCAF4 SCAND3 SCARB2 SCN9A SCYL2 SEC62 SEL1L3 SELENOF SELENOI SENP1 SEPTIN9 SERPINB9 SERTAD2
SESN2 SF3A3 SF3B1 SF3B2 SFMBT2 SFTPA2 SFXN5 SH3BGRL3 SKI SKP1 SLC20A1 SLC25A33 SLC2A3 SLC30A5 SLC39A3 SLC6A6 SLC7A11 SLCO2B1 SMAD3 SMG9 SMYD3 SNAPC3 SNX13 SNX29 SNX31
SOCS4 SORBS1 SORT1 SPG11 SPPL2A SPTA1 SQLE SQSTM1 SRGN SRP72 SRPK2 SRSF3 SSX2IP STAM STARD4 STAT5A STAT5B STAU1 STK24 STK35 STRN4 STT3B STXBP5 SUCLG2 SUGCT
SURF6 SUZ12 SYNGAP1 TALDO1 TAMM41 TAX1BP1 TBC1D5 TBL1XR1 TBPL1 TENM1 TET1 TFB1M TFPI TGFBR3 THRAP3 THRB TIMP1 TLK1 TLN1 TMBIM6 TMCO1 TMEM131 TMEM135 TMEM156 TMEM217
TMEM258 TMEM41B TMEM59 TOX4 TPST2 TRA2B TRIM56 TRPV2 TTBK2 TTC27 TTL TUBA1B TUBB TXNL1 TXNRD1 U2SURP UBAP2 UBE2L3 UBE3C UBL4A UBR5 UQCRC1 URM1 USP34 UVRAG
VCF1 VEGFA VIM VPS13B VPS37A VPS54 VWA8 WAPL WDR4 WDR43 WDR76 WDSUB1 WT1 XRRA1 YARS1 YWHAE ZC3H3 ZEB2 ZFYVE9 ZMIZ1 ZNF195 ZNF644 ZNF770 ZNRF1 ZZZ3

Down-regulated or lower (497):
ABCC10 ABCC4 ABCC5 ABCF1 ABHD18 ACBD6 ACSM3 ACSS2 ACTN4 ACYP2 ADAMTS3 ADCY7 ADGRV1 AFDN AFF1 AGAP1 AGFG1 AIG1 AK1 AK3 AKAP8L AKAP9 AKIRIN1 ANAPC16 ANK1
ANKIB1 ANP32A AOPEP AP2A1 AP2B1 APLP2 ARF4 ARFGEF1 ARHGAP5 ARHGAP6 ARHGEF12 ARID1A ARIH2 ARL13B ARL15 ARL5A ARPC2 ASCC3 ASH1L ASH2L ASPM ATF5 ATF7IP2 ATG4C ATP11A
BACH2 BAZ2B BCL2L1 BCOR BCR BLM BRAF CAB39 CAMSAP1 CCAR1 CCSER2 CCT6A CCT8 CDC14A CDC42BPB CDK12 CDKAL1 CENATAC CENPP CEP192 CEP83 CERS6 CFAP20DC CHD3 CHD4
CHD9 CHST11 CKAP5 CLIC4 CMIP CMPK1 CNKSR3 COASY COG5 COMMD10 COMT COX5A COX8A CPEB4 CREB3L2 CRKL CRPPA CSE1L CSNK1A1 CSPP1 CTBP2 CTCF CTNNBIP1 CUL3 CUX1
CYB5R4 CYP20A1 CYTH1 DAND5 DCAF6 DCAKD DDI2 DDX46 DEK DENND1B DFFA DGCR8 DHX30 DHX35 DIP2B DKC1 DLGAP3 DNAJC11 DNAJC21 DNAJC7 DNMT1 DOCK11 DPF2 EEF2K EIF2B3
EIF2S2 EIF3E EIF3J EIF4EBP2 EIF4G1 EIF4G3 EIF5B EML4 ENPP3 ENSA ERC1 ERCC8 ERGIC1 ESYT1 EVI5 EWSR1 EXT2 FAF1 FAM133B FANCB FANCC FARP2 FAT1 FBXW2 FDPS
FHIT FKBP5 FNBP1 FOXO3 FUS FZR1 GAB2 GALNT10 GATAD2B GMDS GNAQ GNGT1 GPBP1 GPC5 GPHN GRIN2D GSE1 GSPT1 GSTCD GTF2I GULP1 H2BC8 HBZ HERC1 HIC2
HIP1 HM13 HNRNPA3 HNRNPC HNRNPLL HOOK3 HSP90AA1 HSP90B1 HSPA5 HSPG2 HYOU1 IARS1 IGBP1 IMMP2L IMMT INO80 INPP5B IQGAP1 JMJD1C KATNIP KCNMB3 KCNQ5 KDM1B KDM2A KDM2B
KDM4A KIAA0319L KIF1B KIF20B KLF6 KLHL20 KLHL8 KMT2C KNL1 KRT8 LAPTM4B LBR LDLR LEPROT LPCAT3 LRBA LRIF1 LRRC8B LRRFIP1 LUC7L LYPLA1 LYRM4 MACF1 MAGT1 MAN1A2
MAP1B MAP3K20 MAP4 MAP4K5 MAP7D3 MAPK1 MAPK1IP1L MAPKAP1 MARCHF3 MCM4 MCM7 MDM2 MDN1 MEIS2 MFSD11 MKI67 MLEC MLXIP MPZL1 MRPL37 MRPS11 MRTFA MTFR1 MTR MUSK
MVD MYB MYH9 MYO1D NCALD NCAPD3 NCK1 NDUFS1 NEK1 NFE2 NFIA NFX1 NKTR NMT1 NMU NOP58 NOSIP NPAT NPC1 NR2F6 NR3C1 NSD3 NUP155 NUP205 NUP210
NUP42 ORAI2 OSBPL6 OSBPL9 OXR1 PAAF1 PAICS PARD3 PCDH9 PCMT1 PDCD11 PDIA5 PDLIM5 PDS5A PDSS1 PHACTR2 PHACTR4 PHC3 PIEZO1 PIK3R4 PITRM1 PKM PLCB1 PLEKHA5 PLEKHB2
PNPT1 POGZ POLA1 POLE2 POLR1B PPIB PPM1E PPP1R8 PPP1R9B PPP5C PRC1 PRIM2 PRKAA1 PRKAR2B PRKCA PRKCSH PRP4K PRR14L PSMA1 PSMD14 PSMD2 PSMD5 PSME4 PSMF1 PSPH
PTBP3 PTER PTK2 PTMA PTP4A2 PTPN12 PTPN4 PUM2 QRICH1 R3HDM1 R3HDM2 RAB11FIP1 RAB28 RAB7A RABEPK RABGAP1L RAI1 RASSF3 RBFOX2 RBM33 RBM6 RDX RELN RFC2 RFX3
RHAG RHEB RIPOR3 RNF149 RNF24 RNFT2 RO60 RORA RPL30 RPL34 RPL6 RPRD1B RPS14 RPS15 RPS2 RPS24 RPS6KA3 RRP1B RSRC1 RTF1 RTN4 SACK1A SAMD4A SARS2 SBF2
SBNO1 SCAI SCD SCFD2 SDCCAG8 SEMA3A SENP2 SERBP1 SETD2 SETX SFXN1 SIK3 SLC12A2 SLC16A1 SLC20A2 SLC25A2 SLC25A43 SLC31A1 SLC35F2 SLC7A6 SLF2 SMARCA4 SMIM44 SMURF1 SNAP29
SND1 SNX4 SOS1 SPIDR SPTBN1 SREBF2 SRRM2 SRSF4 SSBP3 ST6GAL1 STK11 STRBP SYAP1 SYCP2L SZRD1 TAC4 TAF1 TAF1D TAF2 TAF3 TANGO2 TAOK1 TAPBP TASOR2 TBX18
TCF12 TCP1 TFDP2 TFR2 TFRC TGOLN2 THADA TIMELESS TMEM120B TMEM181 TMEM209 TMEM87B TNFAIP8 TNFRSF1B TNPO2 TOP2A TOP3B TP53BP1 TPP2 TPR TPX2 TRAPPC12 TRIM11 TRIM4 TRPC4AP
TRRAP TSEN15 TSEN2 TTC17 TTC28 TYW1 UBAC2 UBE2D2 UBE2E1 UBE2K UBE3A UBN2 UBP1 UBR3 UCHL5 UNC5B URB1 USO1 USP15 USP24 USP47 VCL VPS26A VPS45 WDFY2
WDFY3 WDR59 WDR70 WWOX XIAP XPO4 ZBTB38 ZDHHC20 ZFAND3 ZFC3H1 ZFPM2 ZFR ZFX ZGRF1 ZKSCAN1 ZMYND8 ZNF121 ZNF280B ZNF431 ZNF445 ZNF609 ZRANB2
